VDAC2
Homo sapiens, Harmonizome dataset LINCS L1000 CMAP CRISPR Knockout Consensus Signatures

voltage-dependent anion channel 2. This gene encodes a member of the voltage-dependent anion channel pore-forming family of proteins that are considered the main pathway for metabolite diffusion across the mitochondrial outer membrane. The encoded protein is also thought to be involved in the mitochondrial apoptotic pathway via regulation of BCL2-antagonist/killer 1 protein activity. Pseudogenes have been identified on chromosomes 1, 2, 12 and 21, and alternative splicing results in multiple transcript variants. [provided by RefSeq, May 2010] (NCBI Entrez Gene Database, 7417)

Link: https://ncbi.nlm.nih.gov/gene/7417
Set type: gene perturbation
Association: gene-gene associations by differential expression of gene A following perturbation of gene B
Measurement: gene expression by L1000 assay

Increased expression (250):
IFI27, IFI6, CDKN1A, ISG15, IFI44L, GSDME, FN1, LGALS3BP, XIC, TRIM22, KYNU, IFI16, RNF167, LAMC2, TNFRSF10B, CYTH1, GPRC5A, TNFAIP3, MAF, SMC1A, CTSB, CXCL13, FGF13, CSGALNACT1, IL32,
CXCL8, SERINC5, IFIT1, SFRP1, MX1, HERC6, TAX1BP3, ZMAT3, GOLGA8H, OAS1, IRF9, CYP1B1, ADO, HMGCS1, HLA-DQA1, PIK3CD, ARHGEF3, BASP1, GOLGA8A, RGS4, CADM1, PARP12, LBH, SP110, TGM2,
CAPN3, OAS2, ATP6V1D, LIPG, GPR137B, IFI44, CHRDL1, BCHE, LXN, NRCAM, JAG1, GNAS, AKAP12, MT1X, AP1S2, SLC16A2, PLAT, SCG5, WIPF1, VLDLR, SAT1, MBNL2, SRPX, PROM1, CXCL2,
FHL1, SLC18A1, NEAT1, SH3BGRL, WASHC4, MIR22HG, TPP1, RSAD2, PMEPA1, IFIH1, ISG20, NT5E, TMEM255A, AIM2, SVIL, SP100, PTGER4, MICAL1, CYBB, IKBKE, CAMK2N1, ATP8A1, PLAAT4, TFPI2, CD3D,
SFRP4, SLC7A7, RPS27L, DDX60, ITGAM, PUDP, TRAPPC3, ALDH2, CELF2, IFIT3, SLC6A14, SERPINB2, LCN2, SLC16A1, RELB, LAMB1, ZFYVE26, MCL1, FUCA1, CFB, G0S2, LTBP2, FKBP11, NCKAP1L, CRYAB,
MAP4K4, SPOCK1, MLPH, GSPT2, ROBO1, PDZK1IP1, XAF1, GZMA, SLC4A4, TNFRSF21, GRN, BTN3A3, KMO, SESN1, PNMA1, BTG2, CXCL10, GABARAPL1, CD86, AOX1, ITGAV, CHIC2, RRAGD, AKAP8, LEF1,
RARRES1, SALL1, CHI3L2, LCK, MAFB, PLEKHB2, TNFSF4, CDH2, PLAUR, ARPC1B, MT1G, ABCA1, OPN3, BST2, PNMA2, POU2AF1, OLFM4, CD74, GAS7, PALLD, DNAJB6, SAMD9, RAB29, SOBP, MS4A1,
CNTN1, FMOD, EGR2, PIK3IP1, EGFL6, SYT11, PRKCA, IRS1, SPOCK2, DUSP4, STAT1, JARID2, HLA-DMB, ACP5, PBXIP1, OSTM1, NCAM1, SIDT2, MYO1C, BIK, MT1H, ALDH1A3, C3, IER5, SERPINB8,
DIO1, CAPRIN2, IQGAP2, TRIB2, HLA-DRB1, MLLT11, GLS, IFIT2, XPNPEP1, NPIPB3, SERPINE2, GNG11, BTN3A2, GALNT7, ATP5MJ, RFTN1, ABCC3, CEACAM6, RIN2, CTSC, MICAL2, COL9A2, MEIS1, LGMN, PLK2,
NCF2, TMEM100, OAT, MAN1C1, CYP1A1, SNX3, CES1, SLC26A2, FLRT3, RCBTB2, S100A11, MPDZ, SLC46A3, QPRT, CNPPD1, ENTPD4, OPTN, FEZ1, PNMA8A, TMOD1, NARS1, CCL5, ELMO1, ZIC1, KAT2B

Decreased expression (250):
MAP7, FGFR3, IMPA2, EIF1AY, AKR1C3, PLK1, TNNT1, TACSTD2, PSMC3, HSPB1, ACAT2, SPC25, HOXC6, KDM5D, CA2, FASN, PDHX, OIP5, ENPP2, RGCC, SDC2, CA12, DDX3Y, BMP4, HBB,
COL3A1, AUTS2, PSAT1, CHAC1, S100A2, POLR2I, FST, SERPINB5, NDC80, IRX5, TSPAN12, TPBG, AQP3, DHCR7, EMX2, SCGB1D2, UBE2S, SLC38A1, RTN2, RFC2, RBBP8, ELANE, MDFIC, PELI1, NQO2,
CXCL14, MSH2, FCER1A, COXFA4L2, SCGB2A2, SLC27A2, SAE1, SCGN, BIRC5, PLIN2, EHF, GJA1, FGFR1, AZGP1, SOSTDC1, BAG1, NMU, NPTX2, H1-10, LIG1, SEPTIN10, RAD51AP1, SLC2A4RG, EGLN3, H1-2,
CRABP2, CYC1, SNRPB, EPCAM, CYB5A, SUMO3, SHMT2, EMP2, INHBB, SIVA1, NAT1, TCTN2, SERPING1, SLC7A11, PKP2, CIT, CFH, HPGD, KRT19, NDUFB6, HRAS, NNMT, ADIRF, PON3, KRT15,
RPS4Y1, CDKN2C, TGFBR2, TNFAIP6, POLE2, TMEM14A, CRLF1, TRIM28, KIF20A, COL1A2, YEATS4, APIP, DCXR, BCAT2, TXLNA, SERPINF1, DEPDC1, TBC1D16, PPP1R3C, IDH2, VCAM1, NUDT21, DHCR24, GINS2, H1-0,
PSPH, RPA3, HS2ST1, NDC1, ARL3, PPARG, PHGDH, AKR1C1, PCSK6, MNS1, RUVBL2, SPAG5, TMT1A, PCOLCE, CDC25C, POLD1, PARPBP, PTBP3, EEF1A2, GOT1, P3H2, FBXO11, RPS5, SOWAHC, LOX,
CENPX, E2F8, PRPF31, MLF1, PIH1D1, FKBP5, RNASEH2A, PRKD3, RANBP1, BTG3, TK1, SCD, WASF1, PRIM2, NEIL3, CDCA3, SNRPA, PLPP3, AURKB, GMDS, HNRNPM, POLE, FABP6, THAP12, PUF60,
PSMD8, NT5DC2, ENO1, DCAF10, KIT, CGA, RRAGA, FAF1, SNRNP25, TMEM160, TRIM29, DSCC1, FANCG, LMNB2, BTBD3, KIF23, SPINK4, CIAO3, CNOT3, DDX10, LORICRIN, HPCAL1, ESPL1, CBS, MRPL11,
TMEM39B, TFDP1, SELENOW, STOML2, TMEM176B, CPA3, FUT1, MFAP2, GFUS, SREBF1, DLK1, KLHDC3, RAB25, XRCC6, UBE2M, ATAD2, REXO5, ADK, KRT20, BUB1, TPSAB1, TMEM126B, SLC1A5, SLCO4A1, CCNF,
KITLG, IDE, RSL24D1, ITGB3BP, FOXM1, PRG2, RPA2, PRTN3, GSTA1, SCNN1A, STMN1, GRAMD1C, CSTA, YWHAE, HS3ST1, KLK7, MYBL2, GPR88, RCAN1, MRPL12, AURKA, NDRG2, SLC29A1, PRIM1, ALDOA
